Set: Quantifying Rna-Protein Characterizes Recurrent GSE162366 1
Species: Homo sapiens
Database: Enrichr library RNAseq Automatic GEO Signatures Human
Study: GSE162366
Set type: genes differentially expressed between conditions of a GEO RNA-seq study

Up-regulated or higher (250):
ABHD10, ABLIM1, ACO2, ACSL5, ACTG1, ADGRG6, AGPAT5, AHCY, AKAP12, ALCAM, ANXA3, AP1S3, AP3S1, APLP2, AREG, ARHGAP18, ARHGAP29, ARL5B, ASPH, ASS1, ATG12, AVL9, BTG2, BZW1, CALM3,
CAMK2D, CAPN1, CAV2, CCNB1IP1, CDCP1, CDKN1A, CERS6, CHPF, CKB, CLDN4, CLDND1, CLU, CNOT6, COL12A1, CPOX, CYB5B, DPY19L1, DSE, DSG2, DSP, DUSP5, EEF1A1, EEF1B2, EEF1G, EEF2,
EFR3A, EIF3E, EIF3L, EIF4A2, EIF4B, ERI1, ERRFI1, EZR, F2RL1, FAM3C, FAT1, FKBP5, FRMD5, FTL, FXR1, GLUL, GNAI1, GORASP2, GPX4, GSR, H1-0, HAS3, HBE1, HLA-A, HLA-B,
HLA-C, HLA-E, HMGA1, HMGCR, HS3ST1, HSP90AB1, HSPA5, HSPB1, HTR7, ID1, ID3, IER3, IFITM3, IGBP1, IGFBP2, IL18, IMPDH2, ISYNA1, ITGB1, ITPRID2, JPT1, JUNB, JUP, KITLG, KLF10,
KLHL36, KRT19, KRT8, LAMB3, LAMC2, LAPTM4B, LGALS3, LIMA1, LLGL2, LRBA, LRPPRC, LRRC75A, LRRK1, LSR, LTA4H, MAGEB2, MAL2, MAN1A1, MED13L, MET, METTL15, MIB1, MID1IP1, MKNK2, MMP15,
MSI2, MSMO1, MT-ATP6, MT-CO1, MT-CO2, MT-ND2, MT-ND3, MT-ND4, MT-ND4L, MT-ND5, MT-ND6, MT2A, MTRNR2L12, MXI1, MYC, MYL12A, MYL12B, MYO6, NDRG1, NIPSNAP1, NOP53, NR1D1, NR2F1, NT5E, NTSR1,
ODC1, OSBPL8, P4HB, PABPC1, PALLD, PAM, PDLIM5, PDP1, PERP, PITPNC1, PLIN3, PPA1, PPP3CA, PRKACB, PSAP, PTMA, PYCR1, RAB11FIP1, RAB3B, RAP2B, REEP3, RGS10, RHOBTB3, RNF141, RPL10A,
RPL12, RPL13, RPL13A, RPL18A, RPL22L1, RPL28, RPL3, RPL30, RPL36AL, RPL4, RPL5, RPL7, RPL7A, RPL9, RPLP0, RPLP2, RPS10, RPS12, RPS15, RPS16, RPS18, RPS2, RPS28, RPS29, RPS3A,
RPS5, RPS8, RPSA, SAT1, SCD, SEC23A, SEL1L3, SEPTIN10, SERPINH1, SETD7, SFN, SGPL1, SHTN1, SLC16A3, SLC38A2, SMARCD2, SMIM14, SMURF2, SOX4, SOX9, SPATS2, STK39, STMN3, SUMO2, TCF25,
TCF7L2, TENT5A, TES, TFPI, TGIF1, TMED10, TMSB10, TOB1, TOP1, TPT1, TRIB1, TSC22D1, TSPAN5, TSPYL1, UBB, UBC, UBE2W, VAPA, VCAN, VDAC2, VGF, YES1, YWHAZ, ZBTB20, ZDHHC2

Down-regulated or lower (250):
AXL, L1CAM, PFAS, SPTBN1, SLC39A1, TRMT6, TOPBP1, CLSPN, CDH13, PRKD3, SLC20A1, TRIP13, FOSL1, S100A16, CEMIP2, LOXL4, PUM3, FARSA, DDX39A, GPATCH4, HAUS6, DDX27, XPOT, TRMT112, KHDRBS2,
CHD3, SH3PXD2A, POLD1, SEC61A1, SERPINE2, ARHGEF2, SLC26A2, TGOLN2, PYGB, B4GALT1, KMT2C, ARHGEF11, MAP7D1, PLAT, CD59, ROCK2, TASOR, PSMD11, SMG5, CFL1, PLOD3, MKI67, ETS1, MYO9B, G6PC3,
F2R, PRSS23, EIF3J, IQGAP3, AMIGO2, WWTR1, MCAM, AMOTL1, CAV1, ENSA, CTTN, MICAL3, MOSMO, PSME3, SKIC3, MCL1, FUS, LAMA5, BOD1L1, NCOR1, CRIM1, FSTL3, SEMA3A, GAPDH, SMARCA4,
NBPF15, PRPF19, PEA15, CSPG4, NDUFS2, EIF2B1, LOXL2, MTCL2, COL5A2, VIM, ERBB3, PLCG1, FLNA, ERAP1, RTF1, ARHGAP23, DBNL, FTSJ3, USP22, IL6ST, TPM1, OBSL1, NUF2, TXLNA, MED12,
GTF2I, CHML, HDGF, GRAMD1B, ATP8B2, CHAF1A, ALDH1A3, HNRNPH1, AP1M1, MICALL1, BCOR, HNRNPUL1, NRP1, LIMCH1, NETO2, BRD4, ARHGEF1, LMNA, SRM, ST3GAL4, PHF14, SRPX, AMOTL2, ILF3, TINAGL1,
DARS2, RASSF8, SFPQ, FLNB, RPN2, ISG20L2, UBAP2L, TOP2A, FIBP, PLIN2, SMC2, NES, NUP214, TCOF1, FOXM1, CTPS1, PMP22, MCM8, MAT2A, ZMYND8, PCBP2, NOL6, TFE3, TRIM44, TNC,
PCBP1, TAGLN2, BCAR3, PLAA, PRRC2B, ACTN4, CCP110, THBS1, KRT80, S100A4, TLN1, LAMC1, MCM4, NSD2, NIBAN2, NEDD4L, LAMA4, SMARCA2, PA2G4, FADS1, ANKRD52, BPNT2, TMX4, STK10, SLC7A5,
LDLR, MPRIP, TPM3, FH, SH2B3, KIFC3, LARP1, KIF11, DNM1L, LRATD2, EIF4G3, SMC1A, LAMB1, CRYBG1, WARS1, IRAK1, DPYSL3, SLC43A3, CAVIN1, MOCOS, BTBD3, DNMT1, KIRREL1, CTSC, CCT5,
CENPF, TRHDE, TIMP3, RBM39, BACE2, DENND4B, LMNB1, ADGRG1, ZBTB38, SPARC, SMC4, SAFB2, FKBP10, ZNF598, CCND1, SPTAN1, POM121, OAS3, TGM2, ETV4, ACADVL, SPRY2, AKAP11, UHRF1, HNRNPR,
ZCCHC24, TOMM34, KRT81, HMGN2, SLC3A2, SRPRA, ARL4C, NR3C1, NFIX, ANKRD11, GNE, ADAM15, NF1, AGRN, AKR1B1, MAP1B, EDEM1, PRRC2C, TNS3, TFAP2C, NELFCD, DROSHA, NPAS2, AFAP1, SULF2
